Perturbed factor: REST (DataSet_03_228)
Species: Homo sapiens
Database: KnockTF
Method: differential expression after knockdown or knockout of a transcription factor or cofactor; direction is not given

Most changed genes, in the source's order (500):
SCG3, L1CAM, CACNG2, ACTL6B, SCG2, RUNDC3A, PTPRN, MMP24, CHGA, UNC13A, CHGB, CST1, REST, SNAP25, GNRHR, CPLX2, SEZ6, CPNE4, SEZ6L, HPCA, SLC7A14, CALB1, CHRNB2, KIAA0408, GPR19,
KCND2, CPLX1, XKR7, TNR, OGFRL1, GLRA2, LHFPL5, PAX5, CYP21A2, FST, CDR1, AP3B2, ST8SIA3, SFT2D1, SMPD3, VGF, SYP, NRSN1, GRM1, KCNC2, CYP19A1, MIR153-1, SVOP, RCBTB1, NAA40,
LHFPL4, GDAP1L1, SYN1, NFE2L3, CRTAC1, ALK, KCNT1, GBP2, KCNH8, VCAN, INA, PLSCR4, SPINK5, LRP12, SLC9A2, ATP2B2, CCDC92, FGF13, DOCK11, KCNB1, CELF3, GDAP1, DKK2, HSPB8, GLRA1,
CADM3, KCNN2, DSG2, MOXD1, LOC653486, DACT1, FLRT3, ATCAY, SPRING1, FGFR4, KITLG, TFPI2, GOLGA7B, FBN2, MAL2, PRLHR, INTS2, CACNA2D1, SV2B, GNG2, DRD2, NOTCH1, RTBDN, BSN, DISP2,
JCHAIN, RTN2, KCNC3, GLT8D2, SNORD116-18, CD24, GFRA2, CD44, KCNH7, DSP, ST8SIA4, CDC14B, KCNH6, WNT4, TMEM64, LRRN1, LRRK2, TMEM170A, THSD4, UNC80, RNF43, REEP1, NAPEPLD, SPP1, B4GALNT3,
ASPHD1, HOMER1, CCDC80, XKR4, SH3RF1, EPB41L4A, FBXO32, HSPB7, HMOX1, GPR37, NECAP1, ADGRG2, PALMD, SCN3B, MPP3, KCNH4, SNORD114-26, CKMT1A, CKMT1B, GCH1, MTX3, SYT14, PITPNB, PAPSS2, NHLRC3,
ITPR3, SNORD114-3, ITPR1, KLHL4, DDX25, NKD1, ROR2, GRPR, KIAA0040, GABRD, VN1R4, PCDHB13, ADRA2C, COL11A1, CD109, XKRX, PTPRN2, ODAM, CA2, SCAMP5, EFNA3, TMSB10, CHL1, PCDHB8, BCL2L1,
WDR17, CNTNAP2, GRAP, PCDHB15, CDKL4, KLHL28, CTTNBP2, ADAMTSL1, LYVE1, VPREB3, CPLX3, SLC20A2, ITGA6, UNC5C, TMEM229B, MYH7B, SLC1A1, PDE8B, TAP1, LONRF3, SHISA7, CDK5R2, GPR21, PGM5, APCDD1,
C5orf24, ABCA3, IGFBP2, GPR39, TRIB1, TK2, TOR1B, GPR4, ATXN1, ARL5B, SPRR3, LNPEP, CLGN, KDELR3, ATP1A3, IGF1, MTMR12, SESN3, PTPRZ1, SLC16A10, DNAJC6, LIPH, UST, TAS2R19, CLSTN2,
CADPS, LOC284788, GNG4, ABLIM1, PLD5, SLC4A7, SNCAIP, CELF6, KLHL15, TMEM198, PIGR, UTS2, TRIB2, KLF7, SCML1, ATP2B4, FGF9, KLKP1, CNTNAP1, SYNE2, HEPH, SNORD116-2, DPY19L1, MUCL1, DCLK1,
DOCK5, MIRLET7C, MIR301A, STAG3L4, S1PR1, CYP4X1, PROCR, FAM110B, C12orf75, STX1A, DBN1, NR4A2, ABCC4, FBLL1, RAB11FIP2, NEK6, PDE6D, CST2, TMEM87B, PTPRG, GPNMB, NR4A3, ID3, HSPA4L, DOK5,
VCAM1, LTBP1, ASCL1, RAPH1, PART1, IL1R1, SRRM3, ELOVL3, PCDHB6, NMNAT2, NLGN4Y, KIF5C, SLAIN1, CX3CL1, GRM8, AKIRIN1, GPCPD1, SPTBN4, NDRG4, TAS2R4, TNFAIP3, ENAM, CXADR, KLK4, SPINK7,
P3H2, PKP2, NDFIP2, CAP2, OBP2A, CKAP4, COQ10B, HSD17B14, PLAC9, IQSEC3, HCN3, MYRIP, KIT, ARHGAP12, MAP1B, LOC286359, PDK3, SEZ6L2, ID1, CYFIP2, VEGFC, MICAL1, NIBAN2, QTMAN, SULT1E1,
AMIGO2, SYT14L, RNF130, CCL22, PRKAR2B, CXCL16, DACH2, ITGA3, MAPK8IP1, SNORA62, STX7, ZNF847P, GABBR1, DPYSL3, PLEKHB2, SCN8A, LIPC, ARID5B, PUDP, SLC2A12, HLF, BEX1, REEP3, LIPK, ENTREP1,
MIR16-2, STAR, RBM47, CBFB, CHRNB4, TUBA1A, HSPE1, CLRN1, MTUS1, VAT1, MIR27B, CERK, ATP6V0A1, ALDH1L1, ANKRD34C, NXPH3, DRP2, SLC29A4, OSTF1, FAM107A, TMEM63C, CPNE2, CXCR4, PRLR, NPTX2,
ZBTB7C, CSN2, TNFRSF19, ARHGEF6, AMZ2P1, WNT5A, NR1H4, PHYHIPL, RPGRIP1L, MIR138-1, CYP26B1, SPRR4, NDP, MIR145, CNR1, FLNA, NOTUM, JOSD1, PCDHB3, HRH3, NELL2, ARRDC4, TES, TSHZ3, CACNB3,
C11orf87, PLXDC2, MIR494, SNORD1C, ISM1, PAK5, PDX1, TRIM61, TAS2R50, ANXA1, KRTAP10-1, PCDHB16, VBP1, PAWR, C19orf48P, TAS2R31, CCR4, MIR24-1, CTSB, TRIM72, HSD3B2, KIF3A, ACSS2, TBXA2R, NAPB,
NUDT9P1, SP110, A2M, ATP9A, KCNK1, ITGA5, DNAL1, POU5F1B, C9orf153, MIR221, RASSF8, CRIP2, EDNRB, MIR299, SCARNA15, SLC1A3, PON3, ATP2A3, ANKRD18A, ZNF814, PCBP3, FAM171A2, IPMK, BZW2, SLC33A1,
GALR3, LAP3, ZNF137P, SNORD115-35, CBL, UBTD2, COL15A1, SNTB2, PDK1, FITM1, PDE11A, CDC14C, KCNA3, TAS2R9, CGRRF1, NRCAM, OSTM1, POU3F1, NEUROD4, LY86-AS1, DIAPH2, CCL8, LUZP2, TMEM163, GOLIM4,
CYBRD1, GRAMD1B, SGCD, PRKAG2, FICD, CEP15, KCNIP3, KCNC1, CALCB, SNX33, SYNE1, PRKAA2, FAT1, PTCH1, SLC44A5, MIR375, PRKCA, DND1, RBMXL2, ZNRF3, MXRA5, DAP3, SLC16A12, FLRT2, RUNX1T1
